# Digitoxin_NCI-H23

Organism: Homo sapiens
Source: Harmonizome dataset Tahoe Therapeutics Tahoe 100M Perturbation Atlas
Set type: drug perturbation
Association: gene-drug perturbation associations by differential expression of gene following drug perturbation
Measurement: gene expression by RNA-seq

Digitoxin perturbation in NCI-H23 cell line (Tahoe Therapeutics)

Increased expression (100):
HSP90AB1 TOP2A TXNRD1 GRAMD1B EEF2 TPM3 RRM2 MKI67 ZNF638 UBC ENO1 NCAPD2 PPFIA1 DLGAP5 HNRNPA2B1 ARL6IP1 KTN1 PCBP2 CALM2 USP34 IGF2BP3 NUFIP2 SMC4 GBE1 TPI1
OGA AGAP1 ANKRD36 SMCHD1 SRRM1 SRPK1 PHIP TPX2 EEF1A1 EIF4A1 BBX BUB1 CSDE1 DNAJC5 CEP192 NF1 MELK CENPF TAS2R14 GIGYF2 KDM2A XPO1 HP1BP3 SBNO1 SNRNP200
KIF5B CKAP5 PTGES3 NPM1 CHD4 BIRC6 IGF1R ANP32E XRCC5 MCL1 AURKA DCAF7 WSB1 HSPA8 ACTN1 TMPO NCAPG2 GPSM2 BNIP3L CENPE ATP1B3 KIF2C MSN TPR TAF15
HDGF AP2B1 POLR2A CANX ARHGEF11 LUC7L2 OSMR ARID2 PRRC2C BRWD1 GATAD2B CTNNA1 PKM LUC7L3 ATL2 FNIP1 PDIA4 ARL5B PPP6R3 CLTC ST3GAL3 KCMF1 GON4L BRD2 HNRNPUL2

Decreased expression (100):
GAPDH, AKAP12, HSPA5, TMSB10, RPLP1, RPL35A, PTMA, RPS19, TFPI2, RAB7A, RPS21, RPS3, RPL26, CAVIN1, RPLP0, RPS8, RPS12, RPL37, RPS15, RPS29, GADD45A, RPL12, GPHN, RPL37A, PREPL,
RPL34, KLF6, MYL12B, RPL32, RPL36, RPLP2, H1-0, IER3, MT2A, RPL8, CREB5, TRA2A, LOC102724023, RPL23, FTL, TPT1, PPDPF, RPS25, GNAS, RPS10, PCLO, RPL5, RPL9, RPL38, SPRED2,
RPL28, RPL36A, RRP12, B2M, RPL11, EGR1, RPS20, RPS17, YWHAB, S100A9, RPL18, NDRG1, TSC22D2, RPL31, NEDD4L, RBM39, JUN, CHCHD2, RPS16, ASTN2, NACA, SLC38A1, RPL27A, SDC4, ATP5F1E,
RPS27, UVRAG, PFN1, RPL19, RPS6, S100A10, S100A11, LIMA1, TAF1D, WDR43, RACK1, RAB1A, UBE2H, RPL17-C18orf32, EIF1, RPS23, ACTG1, ARIH1, ASH1L, RPL30, RPL35, IGF2BP2, OSBPL9, USP15, ANXA2
